# Foxc melanoma seq differential vs, PMC7056877 (Table1)

Organism: Homo sapiens
Source: Enrichr library Table Mining of CRISPR Studies
Set type: hits from tables of published CRISPR screens

Genes (27):
- NQO1 (NAD(P)H quinone dehydrogenase 1)
- LCP1 (lymphocyte cytosolic protein 1)
- TRPM1 (transient receptor potential cation channel subfamily M member 1)
- TAGLN2 (transgelin 2)
- TAF9B (TATA-box binding protein associated factor 9b)
- ISG15 (ISG15 ubiquitin like modifier)
- FAM178B (family with sequence similarity 178 member B)
- IFI27 (interferon alpha inducible protein 27)
- VGLL3 (vestigial like family member 3)
- XAF1 (XIAP associated factor 1)
- CBR3 (carbonyl reductase 3)
- FOXR2 (forkhead box R2)
- MGLL (monoglyceride lipase)
- DCDC2 (doublecortin domain containing 2)
- MBP (myelin basic protein)
- COL4A1 (collagen type IV alpha 1 chain)
- MCOLN3 (mucolipin TRP cation channel 3)
- LMO1 (LIM domain only 1)
- TOR4A (torsin family 4 member A)
- PDPN (podoplanin)
- RIGI (RNA sensor RIG-I)
- FSCN1 (fascin actin-bundling protein 1)
- IFITM3 (interferon induced transmembrane protein 3)
- HSD11B1 (hydroxysteroid 11-beta dehydrogenase 1)
- LGALS3 (galectin 3)
- PLP2 (proteolipid protein 2)
- MOGAT1 (monoacylglycerol O-acyltransferase 1)

Study: PMC7056877
